Silenced gene: TIGD7
Species: Homo sapiens
Database: CM4AI KOLF21J CRISPRi Gene Perturbation Atlas, Harmonizome

Up-regulated genes (192):
ADH1A C10orf53 ZNF254 CBY2 CD47 STAR PRSS33 HIC1 MTMR7 RFPL2 ZNF69 GPR61 KCNA2 RARB DEPP1 ARHGAP44 NANOS3 FBLIM1 FRG2C FNTB CALCA ZNF454 RAX CLEC1A GNA15
ECM1 NUCKS1 EPB41L5 CCDC6 LTB AQP7 PRR15 PTGFR TSPAN3 SIX2 CATSPER1 STAMBPL1 ATP5ME NR5A1 CCDC38 PWWP2A SPOCK3 SCARF1 CYP2E1 SYNE2 PDCD1LG2 ZGLP1 CNGB3 OR52N5 CXorf65
CAAP1 PNPLA1 GPAT4 MMP10 ASCL1 CIST1 BICDL2 GPR183 UNC13A GOLGA8Q SLITRK1 NUFIP2 SLC16A7 CMTM5 CCDC87 HSBP1 KCNA1 SMIM10L2B TNFSF13 GLOD5 ZCCHC9 PTCRA FCER1G MORC1 EIF4A2
NHLRC4 DIO1 RNF38 ARRDC2 ARL8A RPEL1 CRYBA4 HPX CD274 REELD1 ADAMTS16 TIGD3 ALAS2 OR56B2 PROB1 SMIM45 KRT17 CABP7 EML2 MAGEA6 MAPKBP1 MCM6 FNDC9 PPP1R14C SGSH
FBXO15 SYT5 LOC124902694 THTPA NPBWR1 CD5 SEPTIN12 SCGN SPINK9 COL19A1 LAIR1 OR13G1 AKR7L TMEM132A NYX GALNT15 AGR2 OR1L6 SPMIP1 KLK15 CHRM1 ARMC6 BRINP3 LGSN TMEM143
TACC3 GBP6 KRT80 INO80B WDR64 SDHAF2 SLC34A2 C5orf46 SAMD7 DDTL BCL2L15 NPC1 KLHL34 SPAAR MAGEB2 PITPNC1 PTGIS ERVV-1 ASIC4 SLC22A11 SLC37A4 B3GALT2 ANKRD63 LPA UHRF2
SNAI2 GPR149 CLEC20A TRPC7 ADAMDEC1 TSSK4 SPEGNB DYNLRB2 FUT5 LHX6 POU3F2 SPRY2 C16orf90 DCT ZPBP HLX RBM6 F2RL2 PABPC1L2B IL23R NPIPA9 ARL4C SLCO2B1 EFNB3 ARHGAP28
USF3 UMOD GREP1 WT1 AGT TSPOAP1 TMTC4 OR6A2 C9 LKAAEAR1 TBX15 FAM187B FBXO6 CRIP3 CIMAP1D MYOCOS GPR151
